Pyridoxine_NCI-H2122
Homo sapiens, Harmonizome dataset Tahoe Therapeutics Tahoe 100M Perturbation Atlas

Pyridoxine perturbation in NCI-H2122 cell line (Tahoe Therapeutics)

Set type: drug perturbation
Association: gene-drug perturbation associations by differential expression of gene following drug perturbation
Measurement: gene expression by RNA-seq

Increased expression (100):
- HSP90AA1 (heat shock protein 90 alpha family class A member 1)
- KYNU (kynureninase)
- ASPH (aspartate beta-hydroxylase)
- PDE4D (phosphodiesterase 4D)
- HSP90AB1 (heat shock protein 90 alpha family class B member 1)
- ELF3 (E74 like ETS transcription factor 3)
- CD55 (CD55 molecule (Cromer blood group))
- RBM39 (RNA binding motif protein 39)
- DST (dystonin)
- NPM1 (nucleophosmin 1)
- ELL2 (elongation factor for RNA polymerase II 2)
- EFNA5 (ephrin A5)
- PDE10A (phosphodiesterase 10A)
- COL5A2 (collagen type V alpha 2 chain)
- HERC4 (HECT and RLD domain containing E3 ubiquitin protein ligase 4)
- CANX (calnexin)
- DSCAM (DS cell adhesion molecule)
- MAST4 (microtubule associated serine/threonine kinase family member 4)
- RICTOR (RPTOR independent companion of MTOR complex 2)
- ENO1 (enolase 1)
- EXT1 (exostosin glycosyltransferase 1)
- ZC3HAV1 (zinc finger CCCH-type containing, antiviral 1)
- CDH13 (cadherin 13)
- FNDC3B (fibronectin type III domain containing 3B)
- SLC7A2 (solute carrier family 7 member 2)
- CDH11 (cadherin 11)
- GLG1 (golgi glycoprotein 1)
- NABP1 (nucleic acid binding protein 1)
- OGA (O-GlcNAcase)
- DNAJC5 (DnaJ heat shock protein family (Hsp40) member C5)
- MYO6 (myosin VI)
- UBR5 (ubiquitin protein ligase E3 component n-recognin 5)
- HSP90B1 (heat shock protein 90 beta family member 1)
- HNRNPA2B1 (heterogeneous nuclear ribonucleoprotein A2/B1)
- TENM3 (teneurin transmembrane protein 3)
- PTMA (prothymosin alpha)
- FNDC3A (fibronectin type III domain containing 3A)
- PICALM (phosphatidylinositol binding clathrin assembly protein)
- MAP4K4 (mitogen-activated protein kinase kinase kinase kinase 4)
- ARHGAP32 (Rho GTPase activating protein 32)
- MGAT5 (alpha-1,6-mannosylglycoprotein 6-beta-N-acetylglucosaminyltransferase)
- PABPC1 (poly(A) binding protein cytoplasmic 1)
- NFAT5 (nuclear factor of activated T cells 5)
- PJA2 (praja ring finger ubiquitin ligase 2)
- RPL4 (ribosomal protein L4)
- IER3 (immediate early response 3)
- PDE3A (phosphodiesterase 3A)
- ANO6 (anoctamin 6)
- LIMCH1 (LIM and calponin homology domains 1)
- ZBTB20 (zinc finger and BTB domain containing 20)
- LUC7L2 (LUC7 like 2, pre-mRNA splicing factor)
- PCBP3 (poly(rC) binding protein 3)
- PSD3 (pleckstrin and Sec7 domain containing 3)
- USP9X (ubiquitin specific peptidase 9 X-linked)
- SMAD3 (SMAD family member 3)
- RAPGEF2 (Rap guanine nucleotide exchange factor 2)
- YTHDC1 (YTH N6-methyladenosine RNA binding protein C1)
- SEC31A (SEC31 homolog A, COPII component)
- ABLIM1 (actin binding LIM protein 1)
- N4BP2L2 (NEDD4 binding protein 2 like 2)
- FAM107B (family with sequence similarity 107 member B)
- OSBPL8 (oxysterol binding protein like 8)
- BRIP1 (BRCA1 interacting DNA helicase 1)
- SMOC1 (SPARC related modular calcium binding 1)
- ERBB4 (erb-b2 receptor tyrosine kinase 4)
- RPL26 (ribosomal protein L26)
- PRKCSH (PRKCSH beta subunit of glucosidase II)
- VCL (vinculin)
- SPAG9 (sperm associated antigen 9)
- KMT2E (lysine methyltransferase 2E (inactive))
- MYO10 (myosin X)
- AKR1C1 (aldo-keto reductase family 1 member C1)
- CTNNA1 (catenin alpha 1)
- AFF1 (ALF transcription elongation factor 1)
- FOXO1 (forkhead box O1)
- PDPK1 (3-phosphoinositide dependent protein kinase 1)
- KPNB1 (karyopherin subunit beta 1)
- ERC2 (ELKS/RAB6-interacting/CAST family member 2)
- RPS8 (ribosomal protein S8)
- GPBP1 (GC-rich promoter binding protein 1)
- LRPPRC (leucine rich pentatricopeptide repeat containing)
- SMURF2 (SMAD specific E3 ubiquitin protein ligase 2)
- MBNL2 (muscleblind like splicing regulator 2)
- MPP2 (MAGUK p55 scaffold protein 2)
- PAFAH1B1 (platelet activating factor acetylhydrolase 1b regulatory subunit 1)
- PLEKHA5 (pleckstrin homology domain containing A5)
- ANKHD1 (ankyrin repeat and KH domain containing 1)
- IGF2BP2 (insulin like growth factor 2 mRNA binding protein 2)
- TNKS (tankyrase)
- GPCPD1 (glycerophosphocholine phosphodiesterase 1)
- LRCH3 (leucine rich repeats and calponin homology domain containing 3)
- JUN (Jun proto-oncogene, AP-1 transcription factor subunit)
- LAMB1 (laminin subunit beta 1)
- ROCK2 (Rho associated coiled-coil containing protein kinase 2)
- LRP12 (LDL receptor related protein 12)
- INHBA (inhibin subunit beta A)
- EGFR (epidermal growth factor receptor)
- TLK1 (tousled like kinase 1)
- DDIT4 (DNA damage inducible transcript 4)
- ADAM9 (ADAM metallopeptidase domain 9)

Decreased expression (100):
ATP2C2 LAMC2 ATOSA FTH1 SAMD4A BACE2 MYO1E CEACAM5 S100A9 SLC24A3 ITGA2 IGFBP3 MDM2 TPT1 ERO1A MAP3K20 CEMIP MCL1 SEMA3C LAMB3 CAPN2 LPP CATSPERB PLAUR BTG1
TXNRD1 PAG1 ANTXR2 UBE2H BMPR2 LRRFIP1 SBF2 NDRG1 TANC2 SVIL RAI14 PITPNC1 MUC16 ZMYND8 INPP4B RAB7A GPC6 STC1 TMPRSS4 MXD1 MAP3K5 SOS2 HLA-B MBD5 RREB1
RB1CC1 TMSB10 SEMA4B ITGA3 CSTB ZKSCAN1 RBM47 RBCK1 MRPS6 DLG1 PRDM1 CDCP1 SOX4 PRKCA TXNIP SMCHD1 PATJ NPEPPS GRB10 CMIP SLC20A2 ANKRD12 RRBP1 S100A10 B2M
OSMR RUNX1 FOXP1 FNIP1 MT2A DIAPH1 KRT17 VPS13B SDC4 TM9SF3 POTEF EEPD1 ACTG1 NT5C2 KLF6 BAZ2B TRIP12 IQGAP1 CDK13 MTUS1 USP53 PPP2R2C WASF2 HLA-A IGF1R
